CRCGN015_HEPG2_48H:C09
Homo sapiens, Harmonizome dataset Carcinogenome Chemical Perturbation Carcinogenicity Signatures

15-delta-prostaglandin-j2 0.22 um perturbation at 48 h in HEPG2 (Carcinogenome)

Set type: small molecule perturbation
Association: gene-small molecule perturbation associations by differential expression of gene following small molecule perturbation
Measurement: gene expression by L1000 assay

Increased expression (8):
METRN HOXA10 ANO10 EVL DNMT3A CXCL2 HOXA10-HOXA9 TBPL1

Decreased expression (11):
TM9SF3, ZMIZ1, PROM1, CXADR, JMJD6, PNMA3, XPO7, GNAS, MXRA7, NGRN, TMEM184B
